# AB-63-UJ99_10uM

Organism: Homo sapiens
Source: Harmonizome dataset NIBR DRUG-seq U2OS MoA Box Gene Expression Profiles
Set type: drug perturbation
Association: gene-drug perturbation associations by differential expression of gene following drug perturbation
Measurement: gene expression by RNA-seq

Dose=10uM, Jak1 tyrosine kinase inhibitor;Jak3 tyrosine kinase inhibitor (Novartis)

Decreased expression (1):
- NNMT (nicotinamide N-methyltransferase)
